LJP005 SKBR3 24H-PD-0325901-10
Homo sapiens, Enrichr library LINCS L1000 Chem Pert

Set type: genes differentially expressed after treatment with a drug or compound
Resource: https://clue.io/

Up-regulated or higher (28):
- AKAP8L (A-kinase anchoring protein 8 like)
- AKR1C1 (aldo-keto reductase family 1 member C1)
- AKR1C2 (aldo-keto reductase family 1 member C2)
- AKR1C3 (aldo-keto reductase family 1 member C3)
- ALDH1A1 (aldehyde dehydrogenase 1 family member A1)
- CLU (clusterin)
- COL9A2 (collagen type IX alpha 2 chain)
- ELF5 (E74 like ETS transcription factor 5)
- EPB41L4B (erythrocyte membrane protein band 4.1 like 4B)
- EPHX1 (epoxide hydrolase 1)
- FOLR1 (folate receptor alpha)
- HLA-DQA1 (major histocompatibility complex, class II, DQ alpha 1)
- HMGCS2 (3-hydroxy-3-methylglutaryl-CoA synthase 2)
- HSPB1 (heat shock protein family B (small) member 1)
- ID1 (inhibitor of DNA binding 1)
- MAP7 (microtubule associated protein 7)
- MICAL2 (microtubule associated monooxygenase, calponin and LIM domain containing 2)
- MTSS1 (MTSS I-BAR domain containing 1)
- PEG10 (paternally expressed 10)
- PHYH (phytanoyl-CoA 2-hydroxylase)
- RAB29 (RAB29, member RAS oncogene family)
- RHOBTB3 (Rho related BTB domain containing 3)
- SERPING1 (serpin family G member 1)
- SLC29A1 (solute carrier family 29 member 1 (Augustine blood group))
- SLPI (secretory leukocyte peptidase inhibitor)
- TM4SF1 (transmembrane 4 L six family member 1)
- TMEM14A (transmembrane protein 14A)
- TNFSF10 (TNF superfamily member 10)

Down-regulated or lower (61):
CCL2, TNC, SMAD3, OPN3, SPINK2, FAS, CCL20, HOPX, NT5E, HIC2, SOD2, NR4A2, SETBP1, FLRT2, TFF1, DUSP5, ACAT2, MFSD12, RAP1GAP, MSN, AREG, COL14A1, FABP5, NID2, IL6ST,
MMP9, PLBD1, MAFF, IER3, GDF15, CCND1, SLC7A11, CAMK2N1, SERPINB2, NDN, HSPA2, PPP2R5E, NKTR, DEFB1, DUSP4, EIF1AY, RGS1, IL1RN, A2M, BHLHE40, CXCL8, THBS2, CSGALNACT1, SELL, G0S2,
CEACAM5, MMP8, PRKCB, LCN2, QPCT, DDX3Y, NR4A3, ALDH1A2, GARS1, RPS4Y1, NANOG
